RP11-395B7.4-ASO_G0227053_04-DEGs
Homo sapiens, Enrichr library FANTOM6 lncRNA KD DEGs

Set type: genes differentially expressed after knockdown, knockout, mutation or overexpression of the named gene
Resource: https://fantom.gsc.riken.jp/6/

Up-regulated or higher (112):
ACBD7, ALKBH2, AQP1, ARRDC2, B3GALT9, BMP4, C16orf46, CATSPER1, CCDC174, CD163L1, CD2BP2-DT, CD83, CEND1, CHAC1, COQ3, CRIP1, CTSH, CYP2S1, DDIT3, DGUOK-AS1, DIAPH2-AS1, DKK1, DUSP6, ETV4, EXOSC5,
FABP5, FJX1, FKBP1B, FLVCR2, FOXQ1, GAL, GMFG, GNG11, GNG2, GNPDA1, HES6, HHEX, HOXA10-AS, HOXC9, INA, IP6K3, KCTD14, KYNU, LAGE3, LINC01391, LINC02762, LOC730101, LPAR3, MCAM, MEX3A,
MLF1, MT1A, MT1E, MT1F, MT1L, MT1M, MT1X, MTCL3, MYC, MYEOV, NBEAP2, NEURL1, NFE2L3, NOSIP, OSGIN1, PALM3, PAMR1, PGF, PIERCE1, PLA2G3, PLCG2, PNPLA3, PRRT3, PTCH1, PTGER1,
PTGES, RAB4A-AS1, RASD1, RHEBL1, RINL, RIPK3, RNVU1-21, RPL17-C18orf32, RPP25, RPS6KA1, RTN2, S100A3, SAV1, SDAD1P1, SH3TC1, SLC66A1LP, SLC6A15, SNHG8, SNU13, STAMBPL1, TEX29, THNSL1, TIMM8A, TLE3, TMEM35A,
TMSB15A, TPD52, TWNK, TXN, TXNRD1, TXNRD2, UCP2, ULK4P3, WDR54, ZNF480, ZNF620, ZNF749

Down-regulated or lower (289):
ABCA2, ABCD3, ABHD16A, ABI3BP, ABLIM1, ADAMTS13, ADCK5, AGAP1, AKAP9, ALDH4A1, AMBRA1, AMN1, ANKIB1, ANKRD11, ANTXR1, ARFGAP1, ARHGEF12, ARL15, ARL17A, ARL5AP3, ASAP3, ATAD2B, ATE1, ATP11A, ATP9A,
BIRC6, BNC2, C10orf143, CACNA1C-IT2, CAPN2, CBL, CBX5, CCT6A3P, CDK10, CDK8, CDKN2B, CDYL, CERK, CIC, COG5, CPLANE1, CRTC1, CRYBG3, CTDSPL, CTIF, CTNNBL1, DANT2, DCAF5, DGAT1, DIAPH2,
DIRAS3, DMXL1, DNASE1, DOCK10, DOCK4, DOP1B, DPP7, DYNC2H1, DYNC2LI1, ECHDC2, EEF2K, EGR1, EHD4, EHMT1, ELOVL2, EME2, EP400, EPHA4, EVC2, EXOC6B, FAM219A, FARP2, FBXL18, FBXL4, FGD1,
FKBP9, FN1, FOXK1, FOXN3, FSIP2-AS2, GALNT18, GALT, GNG5, GOLGA4, GPHN, GPR173, GRAMD4, GTF2F2, GTF2IP4, GUSBP11, H6PD, HECTD2, HGF, HSPB7, HSPG2, HTT, HUWE1, IAH1, ICA1L, IFT27,
INPP5A, IRGQ, ITGA11, ITGA3, JAZF1, KCNC4, KCNK2, KCNQ5, KDM6A, KIAA1217, KIAA1958, KIRREL3, KLF12, KLHL22, KLHL29, KMT2C, L3MBTL1, LAMA5, LDLRAD3, LFNG, LINC00662, LINC00856, LINC03009, LMF1, LOC100130370,
LRBA, LRIG3, LRP1B, LRP5, LRRC27, LYST, MAD1L1, MAGI1, MAGI2, MAML2, MAN2C1, MAP2, MAPK8IP3, MBP, MBTD1, MCTP2, MEMO1, MFSD8, MID2, MIR138-1, MIR193A, MIR31HG, MIR99AHG, MOK, MSC-AS1,
MSRA, MTMR9LP, MTOR, MUC12-AS1, MVB12B, MYO6, MYO9A, MYOF, NCAM2, NCOA3, NEK11, NFASC, NFIC, NHS, NLRC5, NPAT, NPDC1, NPIPB5, NR2F2-AS1, NRIP3, NTM, OPCML, P4HTM, PALLD, PALM2AKAP2,
PAX8-AS1, PCNT, PCNX3, PDE8A, PDZRN3, PER1, PHKB, PIP5K1C, PITPNC1, PITPNM3, PLSCR4, PMS2P3, POGZ, POLDIP3, POLR2J2, POLR2J3-UPK3BL2, PRICKLE2, PRIMPOL, PRKD1, PRUNE2, PSME4, PTPN4, PVT1, PXN, RAB11FIP3,
RAB38, RABL2A, RANBP17, RASA3, RECQL4, RNF121, RNF170, RPS6KA2, RPTOR, RRAGC, RSF1, RTEL1, RTEL1-TNFRSF6B, SAMD11, SBF2, SCFD2, SCUBE3, SDCCAG8, SEMA3C, SERINC5, SFXN2, SLC26A11, SLC30A7, SLC49A4, SLIT3,
SLX9, SMARCC2, SMG1P1, SMG1P3, SMYD3, SNED1, SOCS2, SOCS5, SOS2, SPEG, SSC5D, STAG1, STIMATE, STIMATE-MUSTN1, STK11IP, SULF1, TANC2, TBC1D1, TBC1D22A, TBX2-AS1, TENT2, TIRAP, TM7SF3, TMCO4, TMEM18,
TNC, TRANK1, TRERF1, TRHDE, TRIO, TRMT2B, TRPC1, TSLIG1, UBE2H, UNC119, URI1, UST, UXS1, VDR, VPS8, VTI1A, VWA8, WDR27, WDR7, WNK4, WNT5B, WWOX, XXYLT1, XYLT1, YTHDC2,
ZBTB20, ZBTB47, ZBTB7B, ZC3H12B, ZDHHC14, ZDHHC18, ZFHX4, ZFX, ZFYVE28, ZNF496, ZNF638, ZNF69, ZNF710, ZSWIM8
